Organism: Homo sapiens
Source: Enrichr library RummaGEO DrugPerturbations 2025
Set type: genes differentially expressed after treatment with a drug or compound
Resource: https://rummageo.com/

Up-regulated or higher (554):
FADS2, GFPT2, HAUS7, CAV1, ARHGEF17, PRKCA, NEXN, SSH1, CDC50A, SLC43A3, BACE1, WARS1, ADCY8, ITGA4, SH3BP4, SLC39A14, NR0B1, TPM4, CANX, POTEF, LRRN1, C11orf68, PGM2L1, ADAMTS5, TGOLN2,
PATZ1, ARHGAP31, ANGEL2, CAVIN1, ANGPT2, MTR, TBX3, MRPS6, SOX11, TAGLN, FBXL7, ASPH, PDGFRL, PLPP1, OXTR, PHC1, MAST2, CENPF, GNA12, AKR1B1, FARP1, TOX2, DIS3L, ZNF358, ST8SIA2,
TRAK2, TRIO, PDGFC, AK5, PRAF2, MECOM, CPXM2, HPCAL1, TMEFF2, AIFM2, VGLL3, GLT8D2, CALU, UBASH3B, SLC12A2, SOCS5, SCN8A, SEC24D, SLCO4A1, ARMCX4, EPHX4, FTH1, LRP12, PTGR1, TMT1B,
COTL1, CKAP4, SEC23A, WASHC2C, NR3C1, FOXF1, ELOVL5, TRMT9B, APLP2, TWIST2, NIPAL3, TMSB4Y, RBM24, MEF2C, CPT1A, FAM162B, FZD7, CDPF1, PCDH18, FLCN, AGTR1, VPS26C, PDE4DIP, ZNF560, C14orf132,
HEG1, PPME1, CDR2, SMIM38, ID2, ARMC9, OAF, KIF3C, TWIST1, CEMIP2, DRAM1, CALHM2, KIF13A, FBF1, VEGFB, COQ10A, CACNA2D1, GLRB, TRMT2B, SALL1, RALA, ACO1, CD99L2, MAP3K3, ENTREP3,
SLC5A3, LDHB, ADCY9, IGF2R, FTL, LHFPL6, HABP4, AKAP12, ZEB2, LPAR1, ID3, FOXM1, AMIGO2, CRIM1, CYB5R3, TMEM171, NAA80, RAB3IL1, CLEC14A, SGCB, PEG10, GPX8, PRR5L, ZNF326, PDPR,
SMIM10, TRHDE, BDKRB1, PDP2, LDB2, SERPINE2, DOCK10, NDN, TCF12, MACIR, SYNC, CYSTM1, ARHGAP35, RAI14, IFFO1, PRSS12, BMF, ATP2B4, ARF4, LAYN, TBX5, COL24A1, AKR1C1, PLOD1, APIP,
NRP2, SLC17A5, HPS3, RPP25, MAN2A1, KDM5D, KCNMA1, PTTG1IP, RERE, SLC4A2, PTN, TENT5C, AP1S2, NQO1, MLLT3, INSIG1, MAGED1, ENPP4, SEPTIN11, SPATA18, TUBB, PAPSS2, FNDC3B, ACTG1, CDR2L,
ADAMTSL1, LARP6, MRGPRF, ZBED3, CORO1C, PIP4K2A, HSPH1, CNNM1, RCN1, CCL26, MAP2K6, GNPDA1, PLEKHO1, HSP90B1, NAT14, CNIH3, GLIPR1, PRSS35, TGFB1I1, CDH13, LMAN1, PENK, DOK7, LAMA1, ABHD2,
JAM2, CSPG4, GANAB, FAM114A1, SEPHS1, ATP11C, SLC39A1, PSD3, TOR1A, PLCB1, MICA, RENBP, IKBIP, S100A4, NECTIN3, VEZF1, KCNE4, MPZL1, WWC2, SEMA3A, TUBA1A, TRIM55, ANXA5, CORO2B, PPP1R12A,
NF1, IPO5, SSTR1, ACSS2, FUCA2, CUTA, FGF13, ZBTB18, ATXN2, NRN1, NCR3LG1, TUBA1B, HMCN2, AHI1, SULF1, FAM133B, ALDH3B1, QPCTL, GNG2, SLC35B2, NPDC1, XPO1, SLC6A6, KITLG, DAAM2,
ENG, ASAP1, EPDR1, ZFP69B, CC2D1B, DSEL, UAP1L1, CLIP2, TSPAN13, SGCE, MKLN1, PIP4K2B, CXXC1, ARID3A, PRRG1, TMX4, PCOLCE2, IFNAR1, NADK2, UGGT2, TMEM184B, TRIM61, AP1M1, RCAN1, TRAM2,
MUSK, TBX18, MGAT5, HMGXB3, PKN1, LOXL4, BNC2, TYMS, ABCB1, ZKSCAN5, RPS4Y1, SPOCK1, SNAI3, CLPB, AXL, KAT6B, NTN4, MIA3, ZFHX4, GLMP, SQSTM1, E2F7, PODXL, ADAM23, ZEB1,
TGFB2, KANK2, CHN1, COPRS, RNF112, TENM3, CNPY3, RAB3B, RFPL4B, ARMCX3, ISCU, PDIA4, SCCPDH, RASA3, SLC25A35, GLIS3, DKK3, BLTP3B, PHTF1, PIGO, BAG2, CAPN5, TBC1D16, PLCB4, PGRMC1,
PHACTR2, ACD, CYP2U1, PTX3, TRO, ARHGAP9, CREB3L4, NRP1, CDH11, SHISA4, PRRX1, ABL2, ARHGEF6, EMILIN2, PARPBP, BTN2A1, METAP1, PARVA, REV3L, GBE1, GNG11, SLC35B4, DTX3, ATP8B2, PXDN,
C12orf75, STMN1, DNPEP, FZD2, ZNF689, PPIB, MYOF, ORAI2, PLOD3, ARHGEF11, CPED1, ARNT2, ZNF454, ESM1, PLOD2, FMNL3, MGAT5B, SLC38A4, JAM3, CDK2AP1, SYT12, ZCCHC24, NHS, PID1, ZKSCAN8,
TNS3, PRKD2, ADM, C1D, ACAN, GNS, CLDN11, IRS1, SEC14L1, NAGLU, DZIP1L, SLIT2, PKIG, H2AZ1, GRAMD1B, ALPK2, POPDC3, SLFN11, ETS1, PNMA1, KMT2A, SOAT1, ADORA2A, FAM50B, TADA3,
CHPT1, MMP16, ANXA6, PAQR8, NEFL, APP, NDNF, BMERB1, PAQR5, FERMT2, TK1, ARHGAP18, USP9Y, PTMS, PNMA6A, MRPS24, TXNDC5, SAMD4A, ZNF521, OLFML3, SDC3, RAPGEF1, MMP12, NR4A1, ADAMTS1,
ROCK1, FUT8, CFL2, PKN2, ENPP2, SH2B3, RHOBTB3, KCNQ5, MYO10, SNRPN, PRC1, ANK1, LNX1, ISYNA1, PELI2, MGARP, TUSC3, CALHM5, CHKA, HS3ST3B1, APBA1, SLC2A13, SAMD5, OTUD7B, WIPF1,
NYAP1, FLNC, MAN2A2, SYNE1, KIF23, ARMCX2, GOLIM4, GDF15, CUL4A, VCL, ABHD15, GPER1, RNF24, PALM2AKAP2, UGDH, TMX3, HCFC1R1, HOXA11, ATN1, LPIN1, DDIT3, SMIM10L1, DDX3Y, TNNC1, PTPRM,
ZBTB38, LAMC1, ERGIC1, TACC1, ANK2, DPYSL2, GSTM5, RBPMS, ANKRD34A, DNMBP, SLC35G2, ANKRD28, DKK1, RTL3, FBXO7, EPS8, ZSCAN12, PDIA6, STARD8, CTSK, CYBRD1, DNAJC13, CRACD, SPART, EHD3,
GALM, CDC42BPA, GNA14, SLC4A4, NEFM, IRF2BPL, G6PC3, NR1D2, LAMA4, B3GLCT, C1orf216, TNRC6C, LHX2, CELF2, ROCK2, VPS18, MAP1B, IER3, PCDH9, UCP2, ILK, USP11, GSPT1, TBC1D1, USP24,
B4GALT5, STT3A, OSBPL3, FOCAD

Down-regulated or lower (1342):
TRPM4 SLC43A2 EYA2 ARL5B HSPB8 ABCG4 XAF1 FGD6 PLEKHN1 H3-3B RER1 TM7SF3 SYCP2 DCAF12 TMEM79 ZG16B HNRNPL TJP3 RELB DENND11 PNPLA4 PRKX CRISPLD2 BICD2 CMKLR2
RUNDC3A EIF1AX EFNB2 MORC4 KAT2B STON2 KMT5B GCH1 CADM2 WDFY2 FBRSL1 SLC5A1 DEF6 ATP5MF HOOK1 PERP RASAL1 PSTPIP2 AMPD3 TLCD2 CRCT1 CUX1 PPFIA3 HCAR2 RPS8
OCIAD2 GSDMA PPIF ATL2 ATP13A4 MEMO1 CELSR1 SPRR4 PDPN PODNL1 MACROH2A2 RAB18 SLC28A3 DHRS1 DCTN5 C22orf31 CENPP LAMTOR2 NDUFA1 NDFIP2 CDA IRF7 ABI1 DENND1C C1orf116
KDF1 UBXN2A RNF44 CDCA7 DPY30 FCHSD1 LRATD1 MOB1A WFDC5 ZC3H12A PELI1 PPP2R2A CREG2 MANSC1 TUFT1 FOXO4 DUOX1 INPP5D TRIAP1 BBOX1 DNM2 ENSA SHISA6 FAM20A UBL5
HOMEZ GNAT2 ITM2A STAP2 H2AJ TRIM25 LPIN3 RPL10A CRB3 DOK4 NELL2 MTSS1 TRIM7 IGSF22 ADAP2 RPL11 MBD1 TOB1 PACSIN3 KLF8 FAABTP HRNR CADM4 PRSS3 ARPIN-AP3S2
EIF3L SVIL ZNF710 EPN2 GPR27 FBXO45 C1orf210 AKT2 KCTD11 SLC30A2 DUSP18 SERPINA6 TIAM1 DNAJC15 LRRC8A CACUL1 DBI FZD6 SOWAHB MEAK7 AP1G2 BAIAP2L1 ARL4D RPL19 MRS2
BRWD1 RAB25 BAZ1A IL36G LZTS3 UQCRC2 GPR37 KCNK6 GNL3 CLIP1 CARD14 FEM1B SCD5 SACK1C IL17RC KDM6B EIF3H STIM1 DNAJC5 SIAH1 CNTN1 HDAC1 SDK2 BAG3 FHIP1B
NDRG2 TNNI2 F3 TTC39B VILL BLOC1S2 SRSF5 C3orf62 PHLDB3 HES5 PLP2 ERC2 ZBED5 RPLP1 PSD4 ETFRF1 YBX3 CEACAM19 NECTIN1 CYP26B1 TREM1 STMP1 CENPU PON2 SLC34A1
CDH26 SLC18B1 KRT80 UBAC2 ORMDL3 CORO2A KLK10 LRPPRC PRKCD LRRC8E LMTK3 TMEM255A PLXNA1 RPS6KA4 COMMD2 CPA4 KLHDC7A PEX3 CFLAR MXD1 NIPAL2 NUAK2 FGD2 HDAC4 COQ4
HSDL2 DSPP P3H2 FERMT1 LCE3D MARCHF2 PRRG4 HAPSTR1 MACROH2A1 DCUN1D5 SGSM2 NRBF2 RCOR1 RAB11FIP1 TOLLIP PCGF3 MYC LARGE2 NOCT BAK1 KDM6A DOT1L ADAM15 CEBPG CLDN4
KRT4 RAB27B C1QTNF1 PIK3C2G RPS6KA5 ITGA6 STAT6 TMPRSS11A WRNIP1 INO80C NOTCH1 SETBP1 MAST4 FAM25G PUM1 GBP6 ZSWIM4 AUP1 AHNAK2 TTC7A PLEKHF2 PSME4 BBS1 SMARCD2 UNC93A
C15orf62 SUSD6 RPL21 PPDPF ENAH ERG EGR1 SKIC8 ARB2A FAAH2 ZNF185 BAIAP2 TNFAIP8 TRAPPC2 GUCY2D CDK5R1 NDE1 PRAG1 PPARD YOD1 MRPL15 BOK CACFD1 HOOK2 HLA-B
ATP9B TMPRSS11D VSNL1 ALS2CL SPAM1 BHLHE40 BRIP1 FAU RAB11A HIPK3 CAMSAP3 RPL14 VDR CXADR STX5 SRSF6 LARS1 UBE2V2 GJB5 NECTIN4 NCK1 POLD2 TCF7L1 TMEM117 TOM1
ZBTB7B FRK SLC44A2 COL22A1 XG LRIG3 PPP2R5A SDCBP2 RABL6 PPP1R2 GALNT6 POSTN VTA1 LCE4A PLCXD1 FGG RANBP10 ANKEF1 EPHB4 DBT MLXIP PPP1R13L WWC1 F12 AKIRIN1
PLSCR3 DIS3 RIOX2 VPS4B SEM1 MCF2L2 RPL18A PPIP5K1 SYAP1 WASL SKP1 FBXO9 USH1G TMOD3 MAN2B1 UBAC1 ARHGEF35 ATP6V1E2 DMAC2L DUSP22 LRRC8B RPS6KA1 FOSL2 APH1A ANKRD18A
SLC2A4RG EVI5L NHSL3 FBXO34 PTCD3 ATP11B CDC42EP1 ALDH9A1 CPEB2 KRT37 PATJ DMD MYO3B UBE2G2 GLO1 ARHGEF19 TFG TRIB1 FRRS1 AQP10 RPL3 ZNF562 CTTN ZFAND6 DUOXA1
FMO4 NRAS STK24 TACC2 MICOS10 SRC PPP2R5C RPS5 KPTN FAM222B TMEM154 URI1 GNG12 LCE3A EHMT1 GNAI3 SMPDL3A TLE3 KDM5B DNAJB5 ACOX1 TMEM63C ARHGAP32 CEP170B EIF5AL1
ALDH3B2 SOX15 MYCBP TPST2 CEACAM5 STXBP2 TMBIM1 SHF DNAJB1 ZDHHC3 CD9 DOCK6 FHDC1 ZC3HAV1 RTN4R YARS1 LONP1 CNOT6 ZNF681 MT1X VHL FNTA PLXNB1 MAFB MAPK8IP2
APOE NLRP2 LSR RIPK4 NDEL1 UBQLN4 SERPINB7 CD2AP GPRIN1 NEBL MMP10 REEP6 RASSF6 ASPG MYH14 RAVER2 BUB1B-PAK6 SLC25A28 RPS12 COL4A6 CISH RNASE7 SACK1G SYNE2 SHROOM2
GRHL2 FAM110C PABPC1 ZNF800 NT5C3A RPL7A IRX4 TAF4 MUC20 NWD2 PLXNB2 KRTAP11-1 TPD52 HADHA GATD1 ZKSCAN1 ITPKC PIWIL3 RB1CC1 PEDS1 IFNLR1 ACAD10 PLA2G7 IL15RA PEX13
SCEL PLA2R1 RAB3D GABPB2 MYCL FRMD8 NOL8 IGSF9B RPL29 TMCC3 GSTZ1 FZD5 KRT74 LGALS12 MSRB1 SYT8 NLRX1 CCDC71 LYSMD4 CRYBG2 COL17A1 MYO5B KRABD3 PTPRE MBNL3
GCSAM ACE2 PCMTD1 DCP2 ZNF706 AKR1B15 KANK1 RNF11 ARRDC1 SOCS6 NFKBIA TACSTD2 PRSS8 NMI MIDEAS CRYBG1 MTF2 ARF5 THBS2 VAPB LRFN2 AEBP2 DNER RHBDF2 MYO1B
PON3 TOM1L2 SRSF2 DYNC1I2 WBP1L TPPP2 IGSF9 KIF1C TRPV3 RPRD1A HES2 GPRIN2 INKA1 RTKN CRISP3 DIP2A PPFIBP2 TTC39A SYTL1 SKIL SEC16A SLC22A23 SLC26A9 PPP2CA SCNN1B
PUSL1 CCDC186 MORF4L2 LOC124905743 PLEKHH1 DUOX2 SACK1H AGFG1 ARMC10 TRIM62 NBEAL2 SGSM3 MARK1 RPS6KB1 PRKCSH FSTL3 GSN KLHDC8B HYCC2 PRKCH KLK9 NACA EIF3M LCE7A SCNN1A
ZNF675 MYO19 LLGL2 FABP5 CNGB1 OAS2 TMEM51 SEMA3F ZNF662 AGTRAP FUT3 EIF4G2 BMAL2 TPD52L1 GPR155 PRKAG1 MYO1D ARFRP1 RPS6KA3 DNAH17 TANK CASP1 CWH43 ZNF426 UBE2G1
TAF12 EPS8L2 MRPL13 MCCC2 SH3YL1 RPLP0 STS ZNF91 EEF1B2 CYB561 ITSN2 CLPX CNBP VAMP8 UCHL3 GTPBP2 STRN HIBCH SPSB3 PIKFYVE SOWAHC PLAGL1 SLC66A2 KIF13B ZNF165
DUOXA2 AKR1B10 FUT2 RGS20 FAT2 CD164L2 TUT7 BCKDHA CCDC120 ABHD17C H2BC4 CA1 AGRN ACAD8 CYP4F12 PMEPA1 RRAD COL4A5 SEC14L2 S100A14 NFIA PIH1D1 R3HDM4 RAET1L EFNB1
POF1B MAP4 TNIP1 B4GALT1 PDLIM4 PCSK1N N4BP1 MAB21L3 PMM2 KIAA1217 SLAMF7 FYCO1 PTGFRN ARPC3 CYP7B1 KCTD8 RASSF7 CXCR1 MARCHF5 METAP2 RNF225 IL27RA FAM131A DPEP2 EIF4E
KRT27 PDLIM1 F11R COMTD1 DCAF10 PROM2 DHRS11 ATG9B TMEM54 UTP6 HOXC8 NIT2 RPS6 ANKRD18B NADK TMPRSS11F AP1M2 MN1 STX12 ATP2C2 SYNGR2 FAM3A PTPRF RELCH PAIP2
WDR31 OXR1 EMB RPL37A SLURP1 IVL CYB5R1 ABCD3 KLHDC7B BLNK FOXC1 NIPSNAP1 SREK1IP1 MYCT1 RPL32 PLEKHA1 TNFSF10 IL36RN MPHOSPH6 ARHGAP40 GALNT1 TMPRSS11E FDPS WASF2 CTNNBIP1
MAPK13 RLIG1 PRSS27 OAS1 LIAS PIPOX KAZN MAP3K8 CTSC TRABD SMAGP NUDT3 MARK2 AFDN CCS TNFAIP3 NOPCHAP1 MAP3K1 HDHD3 MARCO SINHCAF TMEM184A DDX60 ZFP36 TINAGL1
KCNK1 ZFYVE21 CPTP MINK1 LPAR5 RPS18 PPP1R14C CATSPER2 NOTCH3 ANO1 FAM135A ZNF274 B3GNT8 GNAL GSTA4 PDCD6IP VAV2 CTSD CHIC2 GSTK1 CARD6 GCNT4 PLEKHJ1 ASCL2 RPS26
MTX2 INHBA TSLIG1 VANGL1 WNT7A RPL36 SLC2A1 RPL18 STARD5 TP53I11 UBE2E2 KLK13 MFSD1 PRG2 RBM3 IRF2BP2 ZNF385A WDR59 DNPH1 FLRT3 TP53AIP1 USP18 IFIH1 CDC37 STX19
IL6R DBNL RPS25 CYP2W1 RPS4X MYORG OVOL2 ABCC3 GRTP1 LRP5 TMCC1 NADSYN1 TCP11L2 MFN1 PNLIPRP3 FBXW7 TDRD15 EZR HINT3 ATP5ME DAAM1 POLR1D NSMF LRRC1 YTHDC2
SLC11A2 RPS16 RHOD INTS6 VPS33B NOD1 TSC2 KIF21A MYO1E PPP1R16B SHOC1 ANKLE2 PPA1 GNB5 RAB7B NCK2 SLC25A46 WDR89 JPT1 HBP1 RPL8 UNC13D DUSP16 GUCY2C BCL2L2
KRT12 PLPP2 MRPL23 STEAP4 STX6 ST3GAL6 OVOL1 YWHAZ MMP9 HDIP1 C6orf132 CDC42BPB CHD7 RBFA UBL3 RPL38 FAM43A ATXN3 CDC50B ABCG1 TMEM59 PRDX5 NDST1 SH3BP1 FAM53B
HSD17B8 TREX2 CCDC69 TRMT44 NDUFA10 PPCS RHOV PGLYRP2 ADAD2 PALD1 FA2H SH3GLB2 ANXA4 CLDN8 DENND2C HOXB7 C8orf74 FBXO6 MPP7 PARD6B PRR15L TJP2 JUN KLK8 KIAA1671
MSMO1 RPL27A EIF2S3 TRAFD1 SLC44A3 CERS4 RPL15 RPL23A FAM219B ARHGEF5 TLR5 CCDC146 OLAH ZER1 MARVELD2 ATP10D REEP3 CYP4B1 ACP7 SLC35F2 ACP5 ZMYND19 DYM ZC3H8 OGA
CES1 AK4 GRK2 HOXC12 VPS36 OPN3 RDH13 GGT6 SERINC2 NAE1 EPN3 MACC1 ABITRAM HNRNPA1 NUDT19 LGALS3BP TUBA1C RAB3IP GLRX HLA-F RAB38 MMADHC PKP4 YPEL3 PTPN6
TSTD1 GEMIN8 EEIG1 RAB9A BTF3L4 ELL2 ADGRL1 PCSK6 CSNK1A1 RAB40B TMEM69 ERBB2 RNF170 KLF5 HERC6 STK38L PDZD11 NSA2 NFE2L3 PM20D1 CMPK1 CMIP TMEM134 NBPF10 ROS1
TRIM38 ACOX3 RABGGTA ST6GALNAC2 PER2 AGAP2 GFOD1 GUCY1A1 ENTPD3 CH25H RREB1 RPS13 PIR FKBP3 PRRG2 PCSK9 TSKS FAM89A RPL37 RPS9 KRT78 GDPD3 EPHA1 MUC15 INAVA
GABARAPL2 ARLN FGD4 ARSF ARK2C KDM4B GRHL3 LRRC20 KCTD15 USP2 PARP12 GID8 SELENOW RSPH3 SACK1F LIMK2 ZFP36L2 TSPO SLC13A5 KRABD5 FBXO46 LYNX1 DUSP13A DDR1 TOR2A
MAB21L4 ERV3-1 RAPGEF5 TOMM5 AUTS2 CMAS CREG1 CLDN1 RHBDL2 SH3PXD2A PLEKHA7 PPP1CB COPZ1 TNNT2 CXCL17 CRABP2 CCDC85C LTB4R2 C22orf23 SFTPD RNF144B MIDN NAA20 DTD2 CA12
LYPLA1 ATP5PB MOB3B ASAP3 RPS3 PRELID3B SPRR5 PGM2 MIMS2 CDYL SCAMP1 LY6D UBAP1 CDC42SE1 TMEM125 HEBP2 RAET1E ABCA1 FLYWCH2 CSGALNACT1 CDH17 TENM4 POLR3G MRPL21 ITGB8
IRX2 AFAP1L2 PTBP3 FBXW9 SLC15A1 PIGU SLC25A39 SLC20A2 RPL35A BST2 ATOSA CDCA4 PGAP3 THBD KRT75 PITPNA LOC102724023 CXCL16 MBOAT2 LYRM7 AHDC1 UBE2V1 PLK3 UCHL5 SCAPER
CYTH1 LDAF1 MOB2 HLA-DOB SPINT2 TJP1 FUT1 PITPNM3 EIF1 SLC39A2 PPM1A SMPDL3B GPR153 PTK6 USP15 PDGFB PYCARD DUSP11 SCN4B AMOTL1 GSTP1 C6orf62 PRELID1 RIOK3 MCTP2
TBC1D14 PCSK7 PLB1 HCAR3 DOCK9 MOCOS PCDH1 EZH2 MREG RNF223 LOC102724428 NHSL1 GRB7 RAB4A PGGT1B AFG2B SEPTIN8 ARRDC3 LITAF UBE2L6 RASSF3 HDAC3 PKP3 JPT2 ST14
TNF SMURF1 EHF HRH3 ALPK1 TMEM168 C21orf91 TDG LIPK ACOT13 GJB3 GRAMD4 SYCN IER2 RABGAP1L PER1 GPT2 SULF2 NT5C2 VPS13A TMC8 COX5A TRIM16 RAB5IF TGM1
ACVR1B RASGRP1 LRBA RPS11 ESYT3 TAF4B SLC30A1 STN1 SHTN1 SLC25A12 FRMD4B FBXO3 TGFA LCE3E MX1 NGLY1 ITM2B PRDM1 PRPS2 TGM5 MFSD2B ITPR3 WNT7B TMEM45B CALM1
IL17RE CCNF ANKK1 EFNA4 RORC CCDC88C MYBPHL ALDH4A1 GRAMD1C BTN3A3 MAF BTG2 SLC31A2 ANKRD22 SH2D3A PTPRZ1 SPINT1 MYRF SGMS1 CHEK2 HSPA4L CNKSR1 B3GALNT2 SPAG16 ADGRL2
NOD2 PRKCI CARD10 CARD18 CERS3 DHX58 SPACA9 PHB2 TRIM14 PLD2 EDEM1 MKNK2 MEX3D NFIB DLL1 RPL22 LPAR2 MAP3K6 ANXA8L1 BCL7A OTX1 EFEMP1 PHEX GARRE1 RNASEL
ZNF544 ZNF431 PIEZO1 RPS20 MARVELD3 ZDHHC12 HSPA12A RPL4 DGCR8 ZNF770 SPATA6L MAPK6 CASTOR1 ITPRID1 TRAF3 ZMYND15 CAMK1D GM2A BDH1 CLIC3 GFOD2 CXCR2 YAF2 TBC1D10A MCL1
JAG2 UBE2D3 MYBL2 KLF10 CHMP1A OAS3 CAPN1 TFAP2A TSKU ARF3 SACK1B MROH1 CCDC33 HMGCR TDP2 OLA1 PRKCZ ARPC2 TRAPPC3 OCLN ALOX15B CD3E ARHGAP27 RGS12 AMMECR1
TSPAN14 PLCB3 SRP72 PMFBP1 CLDND1 ARHGEF4 GPR15LG TNFRSF21 TOP6BL PEX11G SRRM3 GK5 MAP7 ERVMER34-1 RBM47 TMPRSS13 DNAJB6

Set: GSE184892 6 V 1 TREHALOSE HUMAN
Study: GSE184892
